Organism: Homo sapiens
Source: Enrichr library LINCS L1000 Chem Pert
Set type: genes differentially expressed after treatment with a drug or compound
Resource: https://clue.io/

Up-regulated or higher (73):
ABCB6, ABI2, ACTL7A, AGL, AHCYL2, ALDH3A2, API5, ARHGAP12, ATP2C1, CLTB, CMAS, CXCR5, CYP2E1, DBI, DDX27, DDX31, DICER1, DLX5, DNMT1, DTNA, EPHA3, FBXO24, FSD1, GUF1, HAVCR1,
HUNK, HUS1, IDH2, IFT122, IGHMBP2, IL13RA1, ILF2, IMPDH1, INO80B, ITCH, ITIH4, KCND3, KCNMA1, KCNQ2, KLHDC8A, KRT4, MAGOHB, MLEC, MPZL1, NPEPL1, NR0B1, NR0B2, NRXN2, PCBD1, PDK3,
PGGT1B, PGM5, PHKA1, PLPBP, POGLUT2, POU4F2, PSG3, PTMA, RAB27A, REEP4, RPA1, RPA3, RREB1, RTN3, SFRP1, SMYD3, SPR, SYNRG, TBC1D1, TXNRD1, WASHC3, ZXDB, ZXDC

Down-regulated or lower (55):
- ADM (adrenomedullin)
- ADRB3 (adrenoceptor beta 3)
- AHSA1 (activator of HSP90 ATPase activity 1)
- AKR1C1 (aldo-keto reductase family 1 member C1)
- ARHGAP25 (Rho GTPase activating protein 25)
- ARHGAP35 (Rho GTPase activating protein 35)
- ARHGEF6 (Rac/Cdc42 guanine nucleotide exchange factor 6)
- ARTN (artemin)
- ASAH1 (N-acylsphingosine amidohydrolase 1)
- ASGR2 (asialoglycoprotein receptor 2)
- ASS1 (argininosuccinate synthase 1)
- ATF4 (activating transcription factor 4)
- ATP6V0E1 (ATPase H+ transporting V0 subunit e1)
- BABAM2 (BRISC and BRCA1 A complex member 2)
- BAHD1 (bromo adjacent homology domain containing 1)
- BRD4 (bromodomain containing 4)
- BTD (biotinidase)
- C1orf54 (chromosome 1 open reading frame 54)
- C6orf62 (chromosome 6 open reading frame 62)
- CASP10 (caspase 10)
- CCNF (cyclin F)
- CCT8L2 (chaperonin containing TCP1 subunit 8 like 2)
- CCZ1 (CCZ1 vacuolar protein trafficking and biogenesis associated)
- CFAP298 (cilia and flagella associated protein 298)
- CIAO1 (cytosolic iron-sulfur assembly component 1)
- CIB2 (calcium and integrin binding family member 2)
- COL8A1 (collagen type VIII alpha 1 chain)
- CYP2A7 (cytochrome P450 family 2 subfamily A member 7)
- DHRS2 (dehydrogenase/reductase 2)
- DRAP1 (DR1 associated protein 1)
- EHD1 (EH domain containing 1)
- EHMT1 (euchromatic histone lysine methyltransferase 1)
- EIF1AX (eukaryotic translation initiation factor 1A X-linked)
- EIF2S2 (eukaryotic translation initiation factor 2 subunit beta)
- ERG (ETS transcription factor ERG)
- ESR1 (estrogen receptor 1)
- GABRA4 (gamma-aminobutyric acid type A receptor subunit alpha4)
- GAP43 (growth associated protein 43)
- HEBP1 (heme binding protein 1)
- HLA-DRA (major histocompatibility complex, class II, DR alpha)
- HLF (HLF transcription factor, PAR bZIP family member)
- HLTF (helicase like transcription factor)
- MMP1 (matrix metallopeptidase 1)
- NMT1 (N-myristoyltransferase 1)
- NRSN2 (neurensin 2)
- P2RY14 (purinergic receptor P2Y14)
- PRB1 (proline rich protein BstNI subfamily 1)
- PUM2 (pumilio RNA binding family member 2)
- RBCK1 (RANBP2-type and C3HC4-type zinc finger containing 1)
- REX1BD (required for excision 1-B domain containing)
- TOP2A (DNA topoisomerase II alpha)
- ZNF839 (zinc finger protein 839)
- ZNHIT1 (zinc finger HIT-type containing 1)
- ZPBP (zona pellucida binding protein)
- ZRSR2 (zinc finger CCCH-type, RNA binding motif and serine/arginine rich 2)

Gene set: CPC005 A549 24H-sdm25n hydrochloride-10.0
